# LYSMD4

Organism: Homo sapiens
Source: CM4AI KOLF21J CRISPRi Gene Perturbation Atlas, Harmonizome

Up-regulated genes (203):
ADRA1B, AKT1, ALDOC, AMBRA1, AMER2, ASB17, ASPA, ATP8B4, AUH, AZGP1, BFSP2, BOLA2, BTBD16, C11orf91, C1orf162, C1orf232, C4orf51, CALHM1, CARD18, CARNS1, CCDC116, CCDC171, CCDC38, CCKAR, CCR7,
CD72, CD93, CDC25A, CERKL, CFAP65, CFAP73, CHD5, CHM, CHRNB3, CIC, CIMAP1D, CIMIP2C, CLIC5, COL19A1, CPB1, CPHXL, CPSF4L, CS, CSN1S1, CSNK1D, CSNK2A2IP, CTSS, CXCR6, CXorf65, CXXC4,
CYP26C1, CYTH4, DEFB108B, DERPC, DHX9, DRC1, DTX3, DUSP29, ECM1, EIF6, ELOVL3, ERBB3, ERICH6B, ERMN, FAM177B, FAM9B, FBXO2, FCER1G, FGF16, FUT9, GALNTL5, GNAT3, GOLGA6D, GPR6, GRAMD1C,
GRIN2C, GSTO2, HCRTR2, HNF1B, HNF4A, HOATZ, HYOU1, ICAM2, IFNAR2, IL2RG, ILDR2, INSRR, INTS15, KLHL9, KRT222, LANCL1, LCN15, LEPR, LIX1, LRRC31, LRRC72, LRRK1, LRRN4, LTF, LYRM1,
LYZL6, MAMDC4, MAP3K11, MINAR2, MISP, MRPL45, MRPS11, MRPS18B, MS4A4E, MSR1, MUC21, MYBPC1, MYO1G, NCKAP5, NDP, NECAB2, NKIRAS2, NKX6-1, NUDT5, NUTM2D, NUTM2F, NXPE4, OC90, OOSP1, OR4N2,
OR56B1, OSTN, OTOP2, OXT, PAPOLB, PARVB, PARVG, PCDHGB5, PDC, PDZD4, PF4V1, PGM5, PITX2, PKD2L1, PPP4R4, PRR4, PTPRO, PTTG2, RAB2A, RNASE11, RNF186, RNF8, RPL23A, S100A1, SAA2,
SCGN, SEZ6L, SH3RF1, SHCBP1L, SI, SIVA1, SLC12A3, SLC6A19, SMAD2, SMC4, SMYD1, SOX5, SPDYE2, SPINT3, SPTAN1, SRSF12, SSMEM1, ST6GALNAC1, STK3, STX11, SUN3, TAF10, TBC1D10C, THAP4, TIAL1,
TLR8, TMEM86A, TMIE, TMPRSS6, TMPRSS7, TNS4, TPPP2, TRIM74, TSPAN1, TTC9B, TTLL8, UBA52, UBE2E1, UBE2T, VAV1, VSIG8, VTN, WDR45, WEE2, WNT16, WNT7B, XPNPEP2, ZC3H7B, ZC4H2, ZG16,
ZMAT2, ZMYND15, ZNF773
